Organism: Homo sapiens
Source: Enrichr library LINCS L1000 Chem Pert Consensus Sigs
Set type: genes differentially expressed after treatment with a drug or compound
Resource: https://maayanlab.cloud/sigcom-lincs/#/Download

Up-regulated or higher (245):
METRN CCL18 KDM5D CTSH EIF5A PCP4 PILRB MGP VTCN1 HAS2 MRPL40 AKR1B10 FLNA VCAN MEA1 UQCRFS1 IFITM3 TMEM147 PADI4 FMOD FOXG1 S100A8 TARBP1 GOLT1B CYP1B1
PROM1 CD59 CHI3L1 HIPK3 CAMP BSG PTGER4 GALNT1 S100A2 POSTN MFF SLIT2 MMP8 ACP2 ATP5MF ACTG2 AURKB GSTA4 TIMP3 CS TBX2 TAGLN UCHL1 C2CD5 SERPINB2
LCP2 KRT5 COL1A2 FCN1 FAM110B GSTP1 KYNU CD151 IGFBP5 ECHS1 HDHD3 FYB1 ZWINT F5 DLD CDC45 POLR2I FGR MAPK1 KCNJ15 NDUFS8 ALDH1A2 TREM1 ITGAE HACD1
PEG10 SLPI FBN2 NR2F6 KRT14 CDC20 ACTA2 LPAR6 TOX FAP UBE2M TDO2 MELK DHDDS KDELR1 CD44 DNAJC9 DHRS2 CSTA ATP5PF CDK1 COG7 SOBP FABP7 CASD1
OLR1 COL6A1 FLG RGS4 SST SH3BGRL3 GNAS DKK1 PRPF4 PTBP3 SPRY1 IL13RA2 FGFBP1 PERP ATP6V0E2 CP NFATC3 POLR2J2 MYBL2 SLC37A4 BANF1 G6PD SIX1 TNFSF10 CCDC88A
INHBA ZNF274 ZNF586 LTA4H COL3A1 PIK3R1 S100A12 DNTT ZNF91 DHCR7 CD52 TRAPPC3 MEIS2 ID3 QPCT ELP5 MEOX2 NDUFA3 LTF STK38L NETO2 SIRT3 HLA-DQA1 PGAM1 NME4
DTL GALNT12 TPX2 SLC15A2 ARPC1A ADD3 AIF1 ITGAM APOA2 LCN2 SLC31A1 TLR4 NDUFA8 TCTA CLEC5A FBXO11 NDN MRPS16 FOXC1 SCRG1 AKR1C2 EYA2 ID1 KIF11 TRRAP
TTC3 DCK NQO1 RASGRP1 IFRD2 CNN1 FST CEACAM8 ACTN1 LRRC17 KCTD12 AFP HOPX NDUFV1 LEF1 DCT RAB25 EMX2 ID4 CPVL ASF1B ANGPT1 NISCH GPI NDP
FHL1 POLR2L STUB1 SNRNP25 COL6A3 NPY ZNF529 TUBB IL1A NPR3 CEACAM1 TRAPPC4 BSPRY ATP5MG CYBB PDAP1 ENC1 RAB31 PFN2 DACT1 POLR2J PPP1R3C HES1 MICALL1 PLBD1
DSP TACSTD2 TCAF1 KRT1 ITGA6 KRT18 CDH2 CLCA2 S100A9 CLEC7A RAB11FIP2 COL5A2 CSTB TPM4 FN1 IDH1 IL2RG PRMT1 CHMP6 CHI3L2

Down-regulated or lower (245):
DHCR24, LAMP5, RYR1, RAB9A, ISG15, NVL, CDKN2A, ADCY9, FADS3, ASS1, PPP3CA, TCIM, PLAAT3, TFF3, SIK1, HEPH, DST, ROBO1, FAM13A, ISG20, CAST, WWP1, JADE2, DDX3X, ACKR3,
NDRG1, IL33R, NFE2L1, PCSK6, SLCO4A1, UTP18, GREM1, SWAP70, CD40, OAS3, TENT5A, KRT23, PDZD2, DEGS1, CTH, NDNF, HSPH1, NPTX2, RPS27L, ERVMER34-1, SCGB2A2, HSPA2, PRKAR1A, SMARCA2, NPY1R,
FOXO1, IRS2, BTG1, EZR, ORC1, BRD2, MYO6, CDKN1A, SLC19A2, RABGGTB, SSBP2, LY6E, ABCC4, HOXC6, DNMT3A, HERPUD1, TSC22D3, PSPC1, GCH1, UST, NTS, FABP4, CAB39, ETS2, GRK5,
FNDC3B, OXTR, LAMP3, ECHDC3, CD55, DRAM1, ADRA2A, ALPL, DKK3, RGCC, NNMT, RIPK2, PDGFA, RASL11B, UFM1, FXR1, HSPA8, JCHAIN, ZNF532, TBX3, MAPKAPK2, GBP2, NES, HIPK1, TSC22D2,
SP110, CA2, PODXL, RAB21, SOX13, ARNT2, PLAC8, TESK1, NTRK2, TGFBR3, CHAC1, PIR, PLEKHM1, DNASE1L3, SYT1, SPP1, WASHC4, STAR, SNAP25, SAMD4A, PRRG1, TNFRSF10B, ATP6AP2, RAPGEF5, WEE1,
EHD4, GRB7, GALNT7, CLIC5, ELOVL5, MAP3K5, ELF1, SLC30A1, MT1M, CXCL14, TFF1, SLC38A2, FEM1B, RUNX3, THAP11, TOX3, ANGPTL2, DAXX, SELENBP1, FOXJ3, CYP2A6, PUDP, RPS6KA5, MT1X, COQ8A,
ADIRF, NCOR2, PIK3CA, ARG2, PCK1, EHD3, RGS5, LMCD1, MAP7, ABCC5, DNAJC6, MAFF, TOB1, AGTR1, ZNF721, CBX1, CYFIP2, ZBTB16, ATF3, SPIB, LAP3, UBE2B, TPBG, BASP1, RTN2,
CAMSAP2, ACOT9, EEF1A2, CHN1, TFAP2C, FBXO28, SHOX2, SPAG9, RRAD, RGS16, HLA-DRA, ST6GAL1, FGFR2, ABHD6, RPS6KA2, HIP1R, FKBP4, IRS1, NELL2, PFKFB3, SYNPO, RASSF2, MARCKS, FBXL12, FA2H,
SH2B2, PCNA, EBI3, GNG11, SLC39A14, HNRNPA1, MT1F, ENPP1, NEFH, COBL, MKNK2, LY75, SMC1A, SNX11, ALCAM, RAB40B, PPP1R13B, GPRC5C, TCP1, VAMP8, KDM3A, DNAJC12, PRODH, MUC2, CDKN1C,
RAP2A, SYBU, DCPH1, GREB1, OLFM1, SLC12A2, NLGN4X, ITM2C, SASH1, ZNF395, MGLL, SEC24D, ARHGAP29, CSNK1G3, DDX21, RBM3, DNAJB6, MX1, PLA2G4A, CDR2L

Set: Fludarabine-Phosphate
